Set: Artificial Escape Xci Cdkl5 GSE137663 3
Species: Homo sapiens
Database: Enrichr library RNAseq Automatic GEO Signatures Human
Study: GSE137663
Set type: genes differentially expressed between conditions of a GEO RNA-seq study

Up-regulated or higher (250):
ABI3BP, ABTB2, ABTB3, AC009133.22, AC010980.2, AC145212.2, ADAMTS1, ADAMTS19, ADARB2, AGTR1, ALK, ANPEP, AP000350.10, APBA1, ARHGAP20, ARHGAP36, ARHGEF3, ARMC12, BBC3, BCHE, BCL11A, BTBD8, BTG1, BTG2, BTN3A1,
C11orf68, C12orf76, C17orf67, C7, CA11, CACNA2D2, CALCOCO1, CCSER1, CCT6B, CD248, CDKL5, CDKN1A, CDKN2A, CH17-5A7.1, CNTN3, COQ8A, CORIN, CREB3L4, CTD-2545G14.7, DAAM2, DACH1, DAND5, DBP, DCN, DCTD,
DGLUCY, DHRSX, DIO3, DKK2, DLG3, DLX5, DNAJC12, DRGX, DSG2, DTX4, DUSP6, DYRK1B, EDA2R, EDIL3, EDNRA, EEF1A1, EEF1G, EIF3L, ELMO1, ENPP2, EPB41L4A, ERBB2, EXOC4, FAM43A, FAM78B,
FCGR2A, FGF14, FGF19, FHIT, FLRT1, FNDC5, FOXC1, FRG1FP, FZD7, GALNT14, GCH1, GDF15, GFRA3, GRIK4, GRK4, H2AC19, H2AC25, H2AC6, H2BC21, H2BC5, H2BC6, H2BC8, H3C14, H3C15, H4C15,
HERC3, HOXD10, HOXD8, ICA1, ID4, IGBP1, IL17RD, INHBA, INKA1, INPP5D, ISL1, ISOC1, JAZF1, JPH4, KCNG1, KCNH1, KCNJ11, KCNJ13, KCNJ5, KCNMA1, KIAA1217, KLHDC8A, LEF1, LMO4, LRIG1,
LSAMP, LUM, MAB21L1, MAGEB2, MARCHF11, MECOM, MEGF10, MIR1915HG, MOCS3, MPPED2, MRAP2, MSRB3, MT-ND1, MTUS1, MYC, MYLIP, MYO10, N4BP2L1, NALCN, NECTIN2, NELL1, NFATC4, NOTCH1, NR3C2, NRG3,
NRSN1, NRXN3, NTRK2, OPRD1, OTOR, PAPPA, PCDH18, PCDHB16, PCTP, PDGFRA, PHLDA3, PHLDB3, PHOX2B, PLAGL1, PLPP3, POLR1H, POU3F2, PRICKLE1, PSPHP1, PSTPIP2, PTPN5, PTPRM, RAG2, RIPPLY2, RNASET2,
RP11-146B14.1, RP11-162P23.2, RP11-496H1.1, RP11-762I7.5, RPL11, RPL13A, RPL23, RPL23A, RPL27, RPL29, RPL30, RPL31, RPL32, RPL34, RPL37A, RPL4, RPL5, RPL7, RPL9, RPLP0, RPS11, RPS14, RPS15A, RPS18, RPS19,
RPS23, RPS25, RPS27, RPS29, RPS4X, RSAD1, RTP5, SCRT2, SEMA5A, SEMA5B, SERPINF1, SGPP2, SHC1, SIX5, SLC10A4, SLC9A3, SLITRK6, SMIM10L2A, SNAP91, SOX2, SPATS2L, SRGAP3, SSC4D, ST6GAL1, SULT1C4,
SYT9, TBX18, TBX6, TET1, TFAP2B, TGIF2, TIMP3, TMEM100, TMEM42, TMEM74, TMEM74B, TNC, TNFAIP6, TNFRSF10B, TNFRSF21, TOX, TP53TG3, TRIB1, TRIL, TRIM67, TXNIP, VPS37D, WNT4, ZNF32, ZNF503

Down-regulated or lower (250):
TAGLN2, CCDC80, ZNF826P, CHRNA3, ELN, PDLIM5, SGK1, SERPING1, TFPI2, GALNT6, CD274, TCIM, ZBED10P, COTL1, COL5A1, GPC4, MID1, ABCC3, FILIP1, CCL2, HSPA2, OTULINL, GAL, FZD4, RTL1,
HTRA1, EDN1, CCND1, MYH9, KRT80, EPPK1, SPARC, BDKRB2, FGF5, NPY, BRCA1, S100A10, NEXN, GNG8, BRCA2, PMP22, NRP2, NIPAL4, EVA1A, FSTL1, FAR2, PLXNA2, NT5E, PARP14, COL3A1,
COL11A1, CLU, VAT1L, HLA-B, PRSS23, ADAM19, SYNPO2, ARHGAP22, RD3, TRAF1, LTBP1, VIP, LYPD1, SCG5, TIMP2, SYT7, GPR176, FILIP1L, CIP2A, SYT4, POLQ, MICAL2, IL32, S100A16, CLSPN,
CEP135, CCKAR, SH3PXD2A, E2F7, BEND4, MALL, KRT18, MYOF, HEG1, HNMT, GPC3, ARHGDIB, ITGB3, ADAMTS15, CNN1, B3GALNT1, ANXA2, CSRP1, LOXL2, SPON2, MCM10, DNAJC15, RAB37, SERPINE1, ENC1,
SOX6, TGFB2, NPPB, ANOS1, ACTA2, SLC6A2, RAB3B, NRP1, CCN1, IQGAP2, ENDOD1, CRABP2, DTL, ADAM12, SYNM, CALD1, TAGLN, NIBAN1, GUCA1A, EFS, HAS2, TPM1, TGFB3, FSTL3, TGFB1,
CHRM1, CKAP2L, DOK4, KALRN, FAM111B, TJP2, CRIM1, S100A11, LMOD1, SLC5A7, MCM6, USP53, TENT5C, SYNJ2, MATN2, INPP5F, CD44, CNTNAP2, PHLDA2, SCARA3, PEG10, STOM, C5orf46, S100A6, SEL1L3,
LAYN, SPTB, BLM, MMP14, EGFR, PYGL, SEMA3D, CXCL12, BRIP1, LPP, MEST, LOX, OLFML2B, PSMB8, AC069368.3, RDH10, ITGA2, LRRC8C, QNG1, EML1, B4GALT1, PHLDB2, CPED1, C1S, PIWIL1,
ITGA6, LRRC17, ITGA11, HMGCS1, VCAM1, JAG1, HBEGF, CHEK1, MGP, COL1A1, PDLIM3, NUAK1, AC006011.4, MAOB, GREM1, FBN1, LRRC61, IL13RA1, IL4R, PDE4D, CSF1, KIRREL1, CEMIP, CYB561, CPAP,
GLIPR1, FOXM1, THSD4, OLFML3, ICAM1, NQO1, MYLK, NELL2, HS6ST3, SCUBE1, PLAT, CD9, ANGPTL4, PDE5A, DOCK2, SERPINA5, CREB3L1, MAP1B, C1R, TNFRSF12A, FN1, ATP8B1, CAVIN1, PRSS12, ACTG2,
LIFR, DDAH1, SLC27A6, PTN, EPAS1, MKI67, ANKRD1, LPCAT2, MAGEA10, ASTN2, GAREM1, LONRF2, FAM222A, IQGAP1, CPA4, GPD2, TGM2, TMSB4X, OSMR, ITGA5, RP11-656G20.1, MYO1D, LYN, GREM2, AHNAK
